# LJP006 MDAMB231 24H-saracatinib-10

Organism: Homo sapiens
Source: Enrichr library LINCS L1000 Chem Pert
Set type: genes differentially expressed after treatment with a drug or compound
Resource: https://clue.io/

Up-regulated or higher (84):
ABCC3, ACAT2, ACKR3, AHNAK2, AKR1B10, AQP1, ARL6IP5, BEX3, BNIP3, BNIP3L, BST2, CCNG2, CD55, CD58, CD74, CEMIP, CFB, CHI3L1, CYB5A, CYP51A1, DDIT4, DHCR24, DHCR7, DUSP4, EBP,
ERG28, ETV1, FABP4, FADS1, FADS2, FDFT1, FDPS, FOXO4, GLRX, HBP1, HLA-DPA1, HLA-DRA, HLA-DRB1, HMGCR, HSD17B7, IDH1, IDI1, IDS, IFI27, INSIG1, KRT6A, KRT6B, LAMP2, LDLR, LPIN1,
LSS, LYN, MAF, MAGED1, MAGED2, MEIS1, MMP1, MSMO1, MXI1, NEAT1, NSDHL, NTRK2, NUPR1, ORAI3, PBXIP1, PDGFRL, PIK3IP1, RALGDS, RNASE1, SC5D, SCD, SELENOP, SFTPA2, SFTPB, SLC7A11,
SMPDL3A, SQLE, SQSTM1, TM7SF2, TPP1, TSC22D3, WIPI1, YPEL5, ZNF91

Down-regulated or lower (60):
ADRB2 AEBP1 ASRGL1 AURKB AXL BIRC5 BZW2 CCN2 CCNA2 CCNF CCP110 CD1D CD24 CDC25A CDC6 CDCA3 CDT1 CENPU CEP55 COL6A2 COTL1 CRIM1 CTPS1 DLGAP5 DONSON
EIF5A EZH2 FEN1 FGFR3 FOSL1 FOXM1 GINS2 HSPA2 ID1 LIG1 MCM10 MCM3 MCM4 MCM5 MCM7 MYBL1 MYBL2 OIP5 PLK1 POLE2 PRAME PRIM1 PRKCB RCAN1 RFC2
RPA2 SERPINE1 SRSF3 SUV39H1 TBC1D1 TEAD4 TPX2 UBE2S VOPP1 ZWINT
